Telenzepine
Homo sapiens, Enrichr library LINCS L1000 Chem Pert Consensus Sigs

Set type: genes differentially expressed after treatment with a drug or compound
Resource: https://maayanlab.cloud/sigcom-lincs/#/Download

Up-regulated or higher (247):
KANK1 GALNT6 MATN2 CASP2 ADARB1 TOX3 RSAD2 DMD ETV1 F2R NPTX1 TNFSF10 TIMM9 BNC2 VEGFA STUB1 LAP3 CALD1 HOXB5 COL3A1 PPARD CBR4 LRRC17 PTGIS SNRNP25
DKK3 GASK1B SAP18 NAV3 IFI16 SORL1 COL4A5 PON2 LIMA1 SPRED2 WFDC1 HPGD CST4 UEVLD SPINK1 CST1 PDGFC ZNF430 TCF21 FGFR4 EPHA3 OAS1 ZNF652 TRIM22 GJA1
FAP RIPK1 PAK1IP1 APOBEC3G RIN2 HES1 TRIB2 NVL BPHL BCHE THAP12 CDC20 LUM MEIS1 GINS1 ZWILCH RARRES2 ZNF91 WT1 SLC26A2 ACTG2 NAV2 IRF7 TLK2 CCDC86
AKAP8L RRM1 PRKAR2B TSPAN8 JMJD6 CARD10 COL10A1 MED13 ITPR1 CEACAM1 CEACAM5 CTSH PARVA ZNF665 NR2F6 LARS2 MYH10 TGFB1I1 ESF1 AP1S2 LAMB1 MRPL48 HOXB7 NR2F1 HAL
ADAM10 PLK2 SERPINF1 GOLIM4 HSD17B2 NEDD9 DAAM1 TMPRSS4 CCNA2 POSTN SMPD1 NCALD DACH1 KRT23 PTRH2 NOL11 HSPA8 TYRP1 ISG15 SEMA3A PRDX2 OAS3 LOXL1 SPARC TXNDC9
TCTA ACSL4 EXOC5 MOK IGF1 PCYOX1 CDH6 ACTN1 SPOCK1 SCGB2A2 MPHOSPH8 MGST2 MMP11 FRS2 S100A2 FABP1 RAMP1 ERMP1 EDNRA CLNS1A MAF NAT1 LGALS3BP DEGS1 HOXB6
MXRA5 THBS1 CARMIL1 TMEM45A TCEAL1 DHRS2 PAK1 ARHGEF40 POLR1D MYCBP HOXB2 NPIPB3 SEMA4C SHROOM2 ENC1 BMPR1A TRAPPC3 PLAT CX3CR1 SMS COL5A2 RAC2 MECOM ATP8B1 NID1
TWSG1 VDAC1 RNF125 DHDDS AURKA DTX4 LSM7 SORBS1 UROD NREP DHFR IFIT1 C7 MOXD1 FGF9 IFITM1 RBBP4 KCTD14 THBS2 GPX2 TMEM158 IFI6 MEIS2 BST2 LPXN
AK4 PPFIBP1 CSRP1 RNF43 CHP1 COL11A1 NTM REL OAS2 NUAK1 SCO2 ISOC1 SEMA3C BAG2 HNMT MTCL1 PRKACB TGFB3 CENPF TFF3 SNAI2 IFIT3 FBLN1 IQGAP2 GLIPR1
MBP MICAL2 ZNF544 RRP8 SULF1 MRPL58 EGLN3 GNA13 ZBTB38 RPIA PHLDA2 SLC2A1 IFI44L PLAAT4 CAMK2N1 ZKSCAN1 CCNB1 SPON2 SPATA20 EIF5A PAEP ADAM28

Down-regulated or lower (243):
ABCC1, ACADL, ACP5, ACSL1, ACTA1, ADGRF5, ADIPOQ, ADIRF, AKR1B1, AKR1B10, AKR1C1, AKR1C2, AKR1C3, ALDH2, ALDH3A1, ANPEP, ANXA1, ANXA3, AQP3, AQP9, ARMCX1, ASNS, ATF3, ATP1B3, ATP8A1,
AZU1, BAG3, BANK1, BBOX1, BMP2, BMP6, BPI, C5AR1, CAPNS1, CAVIN2, CCL18, CD163, CD40, CD55, CDH5, CDKN1A, CDKN1B, CEACAM8, CEBPG, CFD, CHI3L1, CHST15, CLC, CLEC3B, CLU,
COL4A3, COQ8A, CPS1, CRIP1, CRISP3, CSF2RB, CSGALNACT1, CSRP2, CSTA, CTSG, CX3CL1, CXCL12, CXCL5, CYB5A, CYP1B1, CYP4B1, DAD1, DDIT4, DEFA4, DNAJB1, DNAJB9, DPP4, DRC9, DSG3, ECHDC3,
ECM1, EGFL6, EIF4EBP1, ELANE, EMP1, EN1, EPHX1, FABP4, FBXO11, FGF13, FGG, FHL1, FOLR1, FXYD5, G6PD, GABRE, GABRP, GAL, GALNT14, GALNT3, GLA, GNAS, GNG11, GOLT1B, GPI,
GSTA1, GSTA4, HBB, HECA, HERPUD1, HLF, HMOX1, HSPA1A, HSPA6, HSPD1, IFT57, IGFBP2, IKZF1, KBTBD11, KCTD5, KLF2, KLF4, KLHL21, KLK11, KLK5, KRT15, KRT16, LAMP3, LAPTM4A, LCN2,
LEPR, LPCAT1, LPIN1, LTF, LY6D, LYZ, MAFB, MALL, MAP7, MDFIC, MEOX2, MGAM, MLF1, MMP9, MMRN1, MPO, MS4A3, MTHFD2, MYO5C, MYOT, NETO2, NFATC3, NKX2-1, NLRP2, NPC2,
NPTX2, NPY, NPY1R, NRCAM, NRP1, NTRK2, NUPR1, PCDH9, PCOLCE2, PCSK5, PDE2A, PDGFD, PDK4, PELI1, PENK, PFKFB3, PGD, PKIA, PLAAT1, PLAC8, PLCB1, PLVAP, PNMA2, POLR2I, PON3,
PPL, PRDX1, PRDX4, PRG2, PROM1, PRTN3, PTPRK, RAD23B, RASIP1, RBMS1, RNASE2, RPS6KA2, RRAD, RRAGD, RYR1, S100A10, S100A12, S100A8, S100A9, S100P, SCGB1A1, SCN3A, SERPINB9, SFTPA2, SFTPD,
SGK1, SIK1, SLC1A1, SLC31A2, SLC34A2, SLC38A1, SLC39A8, SLC7A7, SLCO3A1, SLPI, SORBS3, SOX11, SPAG6, SPINT2, SQSTM1, SSR4, SST, STC2, TAF15, TFPI2, TM4SF1, TM4SF20, TMEM147, TMEM243, TMEM38B,
TMPRSS11E, TMSB15A, TOB1, TPBG, TPD52L1, TPPP3, TSC22D1, TSPAN13, TSPAN7, TSPYL5, TTN, UCHL1, UGDH, VAT1, VWF, XBP1, YBX3, ZBTB18
